# Imiquimod (hydrochloride)_SW 900

Organism: Homo sapiens
Source: Harmonizome dataset Tahoe Therapeutics Tahoe 100M Perturbation Atlas
Set type: drug perturbation
Association: gene-drug perturbation associations by differential expression of gene following drug perturbation
Measurement: gene expression by RNA-seq

Imiquimod (hydrochloride) perturbation in SW 900 cell line (Tahoe Therapeutics)

Increased expression (100):
PTGS2, SMOX, HIF1A, SMAD3, EXT1, HIVEP2, MYH9, SPTBN1, GBE1, NAMPT, UBR5, PLOD2, MARCHF6, CD109, NPM1, FLNA, ABCA1, ELL2, ARRDC3, HUWE1, SUCO, CTNND1, EYA1, DHFR, PELO,
TBC1D8, FAT1, SEPTIN9, KSR1, ETNK1, BIRC6, EPS8, TTC3, CTBP2, SOD2, FHIP1A, RPL3, PPP1R15B, AHR, SPSB1, FOXO3, VCL, TPR, SEC23A, SLTM, CUL3, ATP2B4, KDM3A, MAP3K9, HMGB3,
HELZ, ACADVL, SLC2A1, STT3A, GALNT2, RNF145, CRLS1, PRPF39, HNRNPH1, ADAM17, RAB8B, DHX15, TENT2, IRAK3, ZNRF1, AFDN, OGA, NUMA1, HSPA8, FBXL5, CLOCK, ADD3, APLP2, TFG, NEK7,
APP, UBAP2L, PPP6R3, SDHA, PIP5K1A, SERINC1, ZFC3H1, DOCK5, ARAP1, SHB, MAPKAPK2, TIAL1, ERO1A, RAB18, PRKAR1A, SEC31A, PICALM, RUNX2, DCUN1D3, LCOR, DENND4C, TMEM39A, CRIM1, TNFAIP2, TNIP1

Decreased expression (100):
GAPDH, NRG1, FN1, HMGA2, MT2A, ASPH, PTMA, TMSB10, VIM, FTL, S100A6, HLA-B, RPS6, CYP1B1, IFI27, SYT1, HSP90B1, RPL35A, TPT1, HSP90AA1, KCNQ5, RPL37A, PHLDA1, ZC3HAV1, RPLP1,
RPL12, RPS19, ENO1, MAP1B, TMSB4X, RPL9, RPS12, ACTG1, DCBLD2, SOX4, RPS8, S100A10, RPL31, GLIS3, EFNA5, RPL26, RPL36, CD55, SQSTM1, NUCKS1, PABPC1, PLCB1, LMNA, GNAS, RPL34,
RPS16, GRB10, ETV1, RTN4, RPS27, RPS21, PDE4D, PSD3, RPL23, ZBTB20, IER3, ZFP36L1, IFI16, POTEF, RPL37, ATP1B1, ITGA1, IMMP2L, B2M, RPL19, SLC38A2, STAT1, LOC102724023, TSC22D1, DNAH5,
HMGA1, EIF5B, RPS24, SERPINE2, S100A9, IFI6, RPS27A, RNF213, RPLP0, HLA-A, TANC2, SLC35F3, RPS29, DST, RPL28, UQCRB, ITGA2, RPS20, PFN1, RANBP17, KLHL5, MARCKS, NAP1L1, RPS5, RPS3
